Organism: Homo sapiens
Source: Harmonizome dataset Tahoe Therapeutics Tahoe 100M Perturbation Atlas
Set type: drug perturbation
Association: gene-drug perturbation associations by differential expression of gene following drug perturbation
Measurement: gene expression by RNA-seq

Increased expression (100):
PTMA EEF2 HSP90AB1 TMSB4X HSP90AA1 AHNAK EZR HNRNPU CENPF ANXA1 CALM2 MKI67 BMP10 MATR3 TOP2A PABPC1 NAMPT ARL6IP1 SQSTM1 HSPD1 CCNL1 EIF4A2 PPP2R2A HMGB2 RAD21
HNRNPA2B1 DIAPH3 HJURP POTEF ECT2 APP SMC4 YWHAE NPM1 KIF5B NUCKS1 EML4 FXR1 PNISR B2M ASPH NAV2 RSRC2 BRD2 TAOK1 YWHAZ KMT2E CKAP5 RLF BIRC6
BNIP3L ADAM10 CALU SLMAP TPM4 UBE2D3 DNAJA1 PLK2 PGK1 SRRM2 ENO1 RFC3 TPX2 CRY1 CKAP2 RSL1D1 P4HA1 XPO1 PPP1R15A HSPA8 ADAM9 RAD23B SPTBN1 RHEB EIF3A
TPT1 VAPA TMF1 GARS1 PPP3CA ATP5F1B RBM25 SFTPA2 YBX1 MINDY2 SRRM1 ARL4C DDIT4 TFG PTK2 NFKBIA HNRNPH1 DNAJC5 HIVEP2 PRPF38B MIS18BP1 SEPTIN7 SCD KMT2A WAC

Decreased expression (100):
GAPDH, PDE4D, S100A6, ZEB1, CRIM1, FOXP1, HSP90B1, FLNB, PDE4B, HDAC9, PICALM, ZCCHC7, CACNB4, USP3, TMEM65, RBMS3, EGFR, EVI5, HSPA5, CDC42BPA, ATOSA, ENOX1, MAPK8, STAT1, ANKRD11,
NT5C2, BACH2, MAP3K14, EPS8, ACTG1, MSI2, CYTH3, TCF12, SREBF2, CTIF, GCNT1, INPP4B, PLXNA1, WSB1, AP2A2, NCEH1, RUSC2, ATP9B, TACC2, RPL28, RPL35A, RPLP1, KANK1, CALR, KLF3,
RRAS2, CAPZB, IBTK, ABHD12, ARHGAP12, RAB6A, SGMS1, ANK2, CAMKMT, NPAS2, WDR45B, AUH, MYO5A, SPIDR, P4HB, MRPL1, STRN3, CPED1, RPS25, NF1, NCOA3, ARFGEF1, TMEM165, RPL13A, LPP,
PRDM16, RTN4, RPS2, MEIS2, ZFAND6, BNIP3, PHF21A, WDFY3, IARS1, PLCE1, LARP1, MYL6, RPTOR, TMEM41B, PCGF5, NCK1, RB1CC1, ARB2A, DOCK3, BTBD10, UBE4B, LOXL3, RPS16, LMBRD1, DAPK1

Gene list: Tirabrutinib (hydrochloride)_SNU-1
Tirabrutinib (hydrochloride) perturbation in SNU-1 cell line (Tahoe Therapeutics)
